# tremorine-5799

Organism: Homo sapiens
Source: Enrichr library Old CMAP
Set type: genes differentially expressed after treatment with a drug or compound
Resource: http://www.broadinstitute.org/cmap/

Up-regulated or higher (100):
ABHD17B, ACAN, ACKR2, ACP3, ACRV1, ACSBG1, ADGRB2, BMP10, BTF3P11, C3AR1, CACNA1I, CCDC85C, CD248, CDKN1C, CHRNA10, CNGB3, COLEC12, DST, DSTYK, DYNC1LI2, EHMT1, EPHB1, ETS1, FBXL18, FBXO22,
FLT1, GABRP, GADD45GIP1, GAS7, GATA3, GMPR, GPRIN2, GRB7, GRIK1, HAAO, HABP2, HIP1, HMG20B, HOXD1, HTR1B, ICOSLG, IFT27, IL32, ING4, IQCC, KCNH6, KCTD14, KIF13A, KMT2D, KRT34,
LINC00312, LMO1, LOC729991, LOX, LRP1, MADCAM1, MCF2L, MRPS18C, MYL4, MYOZ1, MYOZ3, NCRNA00120, NSD3, NUP214, OR1F1, PAIP2B, PCSK6, PDE2A, PDGFRA, PDLIM5, PDLIM7, PIK3IP1, PMCHL1, POU2F2, POU6F1,
PRMT2, PTPN7, RASL11B, RGS12, RGS5, RNF43, RPL35A, SBNO2, SIGLEC6, SLC5A2, SRRT, ST3GAL4, TENT5C, TNFRSF8, TPSAB1, TRMT44, ULBP1, URB1, VWA5A, WNT16, ZC2HC1C, ZFP36L1, ZFP36L2, ZNF140, ZNF224

Down-regulated or lower (100):
OR12D2, CDK6, R3HCC1L, POMT2, CLCA1, IFT70A, CHRNA9, IL15RA, PRPH, CDC37L1, TMC7, AGMAT, PRKX, ZNF197, TUT1, MCC, ERAP2, ERN2, KRT86, CNTRL, STRN, EGR2, SERPINB2, ORAI3, MTA2,
TPCN1, CA5BP1, H1-6, NEK11, DRC9, CYP2J2, TNFRSF14, SCIN, THRB, RHOBTB2, RTL10, PCOLCE, ZNF702P, GRTP1, EXOC6B, TAB1, ABCA3, LOC51152, SLC46A3, CFAP45, LSM14B, H4C4, FSD1, CPAP, TANC2,
TRAPPC14, OLFML2A, ZNF32, MAGEA5P, FRS2, IDI2-AS1, PARD6A, PAX9, HIVEP3, GREB1L, ST6GALNAC2, TEP1, GPR19, HDAC7, NOL12, LAX1, PLD3, NDE1, DNAH17, PCDH17, KLF7, H1-3, HOXC4, COCH, RPP25,
NID2, CTSK, EHF, NAA80, NUP62CL, TMEM212, PRKAA2, C1RL, PACS1, TRAF6, ZNF862, IPO8, BFSP1, CYP2R1, HIRA, C10orf88, FHOD1, SOBP, SMARCD3, CCDC68, ATAT1, H2AC14, EYA4, IFIT2, ARL14
